# Flumatinib (mesylate)_hTERT-HPNE

Organism: Homo sapiens
Source: Harmonizome dataset Tahoe Therapeutics Tahoe 100M Perturbation Atlas
Set type: drug perturbation
Association: gene-drug perturbation associations by differential expression of gene following drug perturbation
Measurement: gene expression by RNA-seq

Flumatinib (mesylate) perturbation in hTERT-HPNE cell line (Tahoe Therapeutics)

Increased expression (100):
MYH9, VIM, FAM13A, TRIO, ELL2, KCNMA1, COL6A2, PLOD2, GBE1, NAV2, SPAG9, JARID2, SOD2, INHBA, MMAB, SERPINE1, ARHGAP21, FMNL2, SPTBN1, CD44, HSP90AB1, RPS12, RPL4, BNIP3L, NAP1L1,
HIVEP2, ATP13A3, NPM1, ASPH, ABI3BP, UBR5, NUP58, DST, PPP1R15A, PGK1, HNRNPA2B1, PRELID2, HILPDA, P4HA1, SRRM2, NFE2L1, ERO1A, PTMA, MXI1, STC1, RPL3, TPM3, AGAP1, FNIP1, TTC3,
HSP90AA1, HMGB2, HNRNPA1, SET, AMPD3, NBAS, YEATS2, ETS1, GOLGA4, PDIA3, HNRNPU, LDHA, CDK19, BNIP3, KDM3A, CALU, TOP2A, KTN1, KIF5B, ABCA1, APP, TNKS, CENPF, APAF1, CXCL8,
APOLD1, SEPTIN9, HIPK2, MEIS1, STAT3, HSPA8, MAP2K1, EEF2, CALR, MSN, TMF1, MACF1, COPA, MDM2, HSP90B1, GPHN, SUCO, GREM1, TNS1, FNDC3B, ZNF292, NAMPT, MAP4K4, PAG1, RPL37A

Decreased expression (100):
GAPDH, HSPA5, PRKG1, FTL, ADAMTS6, COL6A3, PHLDA1, ADAMTS12, EMP1, P4HB, FBN1, TMSB10, SASH1, TIMP1, EGR1, RPLP1, FTH1, COL1A1, EXT1, SLIT2, TXNIP, IER3, COL4A2, ZSWIM6, CLMP,
PDE3A, UBC, BTG1, HMGA2, H1-0, CALD1, MAP1B, COL5A3, RPL28, VCL, ROBO2, ANKRD28, ENO2, SEPTIN11, PRRX1, ZEB2, ARHGAP24, EIF1, AHNAK, RPS6, SMURF2, FOXP1, RASAL2, RFX8, SLC4A7,
RAI14, DLC1, STXBP5, NABP1, BSG, IGFBP4, MMP1, RND3, IARS1, PEAK1, STARD13, PTPRK, RPS19, LGALS1, CYB5R3, MMP14, ABL2, RPL8, ADGRB3, PLEKHA5, PAPPA, LYST, FRMD4A, OSMR, YBX3,
ATP2B1, H3-3B, MARCKS, COL6A1, OXR1, POLR2A, NOTCH3, WNT2B, HHIP, SORBS2, CCDC102B, TAOK3, SPRED2, S100A9, LOC112694756, TMBIM6, PFN1, RPL35, PALM2AKAP2, FUS, DPYD, ZNF804A, GLG1, BLZF1, PTPRG
